# FLI1 KD HUMAN GSE27524 CREEDSID GENE 1607 DOWN

Organism: Homo sapiens
Source: ChEA3 benchmark signatures
Content: genes that go down after a single transcription factor is knocked out, knocked down or overexpressed (GEO study)

Genes (267):
ABHD3, ABHD6, ADAMTS1, ADGRG2, ADRA1D, ADRB3, AEN, ALPL, ARC, ARHGAP11A, ARHGAP19, ASF1B, ATAD2, ATP1A1, AUNIP, BCL11B, BCL7A, BID, BLM, BRIP1, BRIX1, BYSL, C7, CACNB2, CADPS2,
CALCB, CAMTA1, CCDC86, CCND1, CCNE2, CD83, CDC25A, CDC45, CDC6, CDCA4, CDH8, CENPN, CER1, CES1, CHAF1A, CHN2, CHRNA5, CITED2, CLDN1, CLN6, CLSTN2, CLUL1, CNTNAP2, CPB2, CSPG5,
CTPS1, CXADR, CXCR4, DAB1, DAPK1, DAPK2, DCLRE1A, DCLRE1B, DCTPP1, DDX21, DDX52, DGKG, DKC1, DKK2, DLG2, DLX5, DTL, DUSP26, E2F1, E2F5, E2F8, EEF1E1, EPB41, ETS2, EXO1,
EXOC6B, EXOSC9, FANCA, FAS, FCHSD2, FDX1, FEN1, FEV, FGF13, FHL2, FLI1, FOS, FOSL1, FZD1, GCH1, GEMIN4, GFRA2, GINS3, GNA14, GRPEL1, GRWD1, GYG2, HELLS, HHEX, HK2,
HOOK1, HOXD13, HSPA4L, HTR1F, ID2, ID2B, IDH3A, IFRD2, IGF1, IL1RAP, JCAD, KALRN, KCNN1, KDM7A, KDSR, KHK, KIT, KMO, LBH, LETM1, LYRM1, MAK16, MARCHF1, MCL1, MCM10,
MCM2, MCM4, MCMBP, MGAT4C, MRS2, MRTO4, MSC, MYB, MYBBP1A, MYC, MYO10, MYOM2, NDC1, NDUFAF4, NIP7, NKX2-2, NOL6, NOLC1, NOP2, NPR3, NPY, NPY1R, NPY5R, NR0B1, NT5DC3,
NUDT11, NUDT15, NUP58, OBI1, ORC1, OSBPL3, OSTM1, PADI2, PALS1, PAPPA, PARM1, PAX9, PCDH11Y, PCDH8, PCSK2, PDSS1, PEG3, PENK, PKMYT1, PKP1, PLAGL2, PLS1, PNO1, PNP, POLA1,
POLE2, POLQ, POLR1G, POLR3K, POP1, POU1F1, POU4F1, PPAN, PPIF, PPP1R1A, PPP4R3B, PPRC1, PRKCB, PRR5L, PTGER3, PUS1, RAB11FIP1, RAP1GAP, RCC1, RCL1, RCOR1, RFC3, RFWD3, RHOB, RHOH,
RIBC2, RIPK4, RPP25, RRM2, RRP9, RRS1, RUBCNL, SGK1, SH3PXD2A, SHISAL1, SIK1, SKP2, SLC24A3, SLC26A2, SLC29A1, SLC35F2, SLC5A6, SLC68A1, SLCO5A1, SMAGP, SMARCC1, SNHG17, SNHG3, SNORA21, SORD,
SSX2B, ST8SIA5, STEAP1, STEAP3, SUV39H1, SUV39H2, SYNC, TBC1D5, TEAD4, TEX30, TFAM, TFEC, THEM6, TIMM50, TIPIN, TNFRSF12A, TNFRSF21, TPSAB1, TPSB2, TRIB1, TRPM4, TTLL12, TXLNG, UAP1, UBE2G2,
UNG, URB2, USB1, UTP20, UTS2, WDR76, WT1, XAGE1B, XPO4, XRCC3, YPEL5, YRDC, ZBTB16, ZDHHC3, ZNF124, ZNF239, ZNF551
